Gene list: CPC019 PC3 6H-BRD-K86027709-10.0
Species: Homo sapiens
Database: Enrichr library LINCS L1000 Chem Pert
Set type: genes differentially expressed after treatment with a drug or compound
Resource: https://clue.io/

Up-regulated or higher (29):
PTPRC, DLEC1, CYP2A7P1, NTRK2, CA4, AKR1C3, TOMM70, ADD3, IGHM, CAPRIN1, NAV2, VPS26C, CEND1, ACSBG1, NOX4, CYP51A1, RENBP, RETREG2, HNRNPH3, CEBPD, ATF1, FERMT2, IL16, STX1A, LRPAP1,
OR2B2, CALU, FBXL12, HDAC6

Down-regulated or lower (4):
ATG12 BBS4 MAPKAPK2 RECK
